Organism: Homo sapiens
Source: Enrichr library LINCS L1000 Chem Pert
Set type: genes differentially expressed after treatment with a drug or compound
Resource: https://clue.io/

Up-regulated or higher (122):
PROS1, CD47, IL16, ADH5, NPHP4, PRPF18, BTN3A3, CLU, NOC2L, CREB3L1, RNF34, CEP76, PMM2, ANKRD12, ARHGEF3, CCNF, EAPP, COL4A3, CARD10, ATP6V1E1, GRID2, CD81, CLN3, CD40, COMMD8,
SYNRG, APBB2, ANKRA2, TBC1D1, AP1M2, NOX4, AQP7, JUN, PKLR, ABCA1, ALDOB, ERLIN1, MISP, INVS, LSM14A, METTL4, IFT122, MBNL2, HNRNPH2, KDM4C, MIA2, PTCD1, HSPH1, TMEM258, LILRB3,
ZXDB, SMC1A, CCL5, CHPF2, OGFOD1, CASKIN2, HLF, ENSA, B3GALT1, USP14, CDC42EP4, ARF6, CSF3R, DTL, CHP2, ITGB3, ANGEL2, CAV2, C11ORF48, KCND3, ZWINT, SH3BP5, EP300, HLTF, OLFML2B,
ASRGL1, HEBP1, BHLHE40, ULK2, MELK, DDX18, APEH, SNCA, TADA3, IL21R, PLCE1, CEP68, CDYL, CPD, AMACR, ABCC5, AASS, ITCH, GATA1, KAZALD1, CHN2, ARPC2, LOC389906, RPAP1, LOXL1,
DDX28, BNC2, ACTG1, CDH3, LOC100170939, CCND2, CDHR1, UBQLN2, ABAT, HNRNPA3, BBIP1, ATRAID, SYNGR3, PTK2B, IGF1R, ABHD2, IL17RC, LYRM1, CFH, ERGIC3, CREB1, CACFD1

Down-regulated or lower (77):
AASDHPPT, ACKR4, ACOX1, ADAM10, APOE, APOF, ARHGAP35, ARL6IP4, ASF1B, ASMT, ATP2A3, ATP6V0E1, BABAM2, BAZ2A, BLK, CAPNS1, CAPRIN1, CASP10, CBLB, CCDC15, CD6, CD7, CD80, CDK16, CES3,
CMA1, COX7A2, CTNNA1, CUL5, CXCL2, DBP, DICER1, DNAH3, DNAJA2, DNASE2, DPM3, DPT, DSP, DUSP3, DYNLL1, EEF1D, EID1, ELK4, ERG28, ETAA1, FBRS, FGF18, FKBP1A, GAR1, GPR161,
H1-6, H4C4, HCG4, IL1R1, IMPDH1, IQGAP1, ISL1, KPLCE, LRRC15, LSR, MEF2C, MIF, MLLT11, MTCL1, MYL9, NALF2, NET1, NRP1, POP4, PPAT, PSMB10, RAB27A, RAB31, REX1BD, RRN3,
TRAPPC6A, WIPF2

Gene list: CPC009 MCF7 24H-BRD-K42499654-10.0
